Organism: Homo sapiens
Source: Enrichr library LINCS L1000 Chem Pert
Set type: genes differentially expressed after treatment with a drug or compound
Resource: https://clue.io/

Up-regulated or higher (53):
BHLHE40 ARF4 AQP7 ARHGAP25 AASS ASB4 ERLIN1 AKR1A1 B3GALT1 AMZ2 BNC2 TMEM258 CDHR1 PMM2 COL4A3 CNOT6 CLN3 ARPC2 AKIRIN2-AS1 SYNGR3 PTK2B CASP6 NOC2L SH3BP5 PKP3
CREBL2 NOSIP CDH10 CEP68 ALDOB BRCA1 MISP CDC42EP4 AMACR EAF2 ANKRD12 UBQLN2 APBB2 DTL EP300 FAM234B APEH ERGIC3 LYRM1 PROS1 CD81 ANXA2P1 SMC1A MVB12B B3GALT2
BBS4 EDEM3 LOXL1

Down-regulated or lower (59):
- DNAJA2 (DnaJ heat shock protein family (Hsp40) member A2)
- EGFR (epidermal growth factor receptor)
- ATP6V1D (ATPase H+ transporting V1 subunit D)
- NRTN (neurturin)
- STAT5B (signal transducer and activator of transcription 5B)
- ADAM5 (ADAM metallopeptidase domain 5 (pseudogene))
- CPNE6 (copine 6)
- ADCY1 (adenylate cyclase 1)
- RREB1 (ras responsive element binding protein 1)
- KIFBP (kinesin family binding protein)
- CES3 (carboxylesterase 3)
- NR2E3 (nuclear receptor subfamily 2 group E member 3)
- EIF4EBP1 (eukaryotic translation initiation factor 4E binding protein 1)
- MIF (macrophage migration inhibitory factor)
- POP4 (POP4 ribonuclease P/MRP subunit)
- PVR (PVR cell adhesion molecule)
- PIP4K2B (phosphatidylinositol-5-phosphate 4-kinase type 2 beta)
- DOCK9 (dedicator of cytokinesis 9)
- DUSP3 (dual specificity phosphatase 3)
- COA1 (cytochrome c oxidase assembly factor 1)
- EHD2 (EH domain containing 2)
- LSR (lipolysis stimulated lipoprotein receptor)
- MSH6 (mutS homolog 6)
- NET1 (neuroepithelial cell transforming 1)
- ARL6IP4 (ARF like GTPase 6 interacting protein 4)
- TIMM10B (translocase of inner mitochondrial membrane 10B)
- AKTIP (AKT interacting protein)
- ALDH6A1 (aldehyde dehydrogenase 6 family member A1)
- NFIL3 (nuclear factor, interleukin 3 regulated)
- WIPF2 (WAS/WASL interacting protein family member 2)
- BABAM2 (BRISC and BRCA1 A complex member 2)
- AHCYL2 (adenosylhomocysteinase like 2)
- NPEPL1 (aminopeptidase like 1)
- NR4A3 (nuclear receptor subfamily 4 group A member 3)
- BCAR3 (BCAR3 adaptor protein, NSP family member)
- GFI1B (growth factor independent 1B transcriptional repressor)
- NALF2 (NALCN channel auxiliary factor 2)
- TNPO2 (transportin 2)
- TRIB3 (tribbles pseudokinase 3)
- BCL6 (BCL6 transcription repressor)
- PRDM2 (PR/SET domain 2)
- NRIP3 (nuclear receptor interacting protein 3)
- DYNLL1 (dynein light chain LC8-type 1)
- MTCL1 (microtubule crosslinking factor 1)
- EIF5A (eukaryotic translation initiation factor 5A)
- GPR161 (G protein-coupled receptor 161)
- CLEC7A (C-type lectin domain containing 7A)
- ATP2A3 (ATPase sarcoplasmic/endoplasmic reticulum Ca2+ transporting 3)
- TIMM17B (translocase of inner mitochondrial membrane 17B)
- CDC25A (cell division cycle 25A)
- CDC14A (cell division cycle 14A)
- DEGS1 (delta 4-desaturase, sphingolipid 1)
- CDK16 (cyclin dependent kinase 16)
- CXCL2 (C-X-C motif chemokine ligand 2)
- OXCT1 (3-oxoacid CoA-transferase 1)
- ARHGAP35 (Rho GTPase activating protein 35)
- TACC2 (transforming acidic coiled-coil containing protein 2)
- BEAN1 (brain expressed associated with NEDD4 1)
- CXCL1 (C-X-C motif chemokine ligand 1)

Set: CPC020 MCF7 24H-BRD-A83124583-10.0
